# Stat3 Cko Neural Progenitors GSE148564 1

Organism: Mus musculus
Source: Enrichr library RNAseq Automatic GEO Signatures Mouse
Set type: genes differentially expressed between conditions of a GEO RNA-seq study

Up-regulated or higher (250):
4921509O09Rik, 6030468B19Rik, AA413626, Abat, Abcd2, Abra, Acad12, Acat3, Acsm3, Agtr1b, Ahcyl, AI464131, Aldh6a1, Apcdd1, Apol11b, Apoo-ps, Arvcf, Asap3, Aspm, Atosb, Atp1a2, AW011738, Bpifa2, Btbd35f5, Btc,
Btg2, Capn5, Ccdc150, Ccdc18, Ccl19-ps4, Ccl21d, Cd80, Cdc25b, Celsr1, Cenpe, Cenpf, Cep89, Cfap90, Chmp2b, Cldn19, Cldn22, Clec2g, Cntrl, Coq8a, Creb3l4, Ctns, Ctsq, Cyp2w1, Cyp39a1, Ddx3y,
Dipk1c, Dll1, Dll3, Dlx1, Dnajc12, Duxbl1, Eif2s3y, Elobl, Ephx2, Fbxo32, Fcrl6, Fgfr2, Foxd4, Gab1, Gdpd2, Glb1l2, Gm10916, Gm11232, Gm12191, Gm12568, Gm12693, Gm13414, Gm13590, Gm13786, Gm13902,
Gm14416, Gm14445, Gm14586, Gm15304, Gm15443, GM15662, Gm15823, Gm1604a, Gm17752, Gm18210, Gm19013, Gm1980, Gm20541, Gm20775, Gm21778, Gm21854, Gm2244, Gm2316, Gm2445, Gm2546, Gm2606, Gm26965, GM28048, Gm28539, Gm2866,
Gm28819, Gm28900, Gm29617, Gm33815, Gm3851, Gm42814, Gm4353, Gm43941, Gm43967, Gm44060, Gm4459, Gm45062, Gm45147, Gm45186, Gm45208, Gm4782, Gm5114, Gm5256, Gm5466, Gm5703, Gm5989, Gm6019, Gm6058, Gm6176, Gm6482,
Gm6710, Gm6786, Gm7369, Gm7701, Gm8062, Gm826, Gm8494, Gm8976, Gm9006, Gm9449, Gm973, Gm9923, Gp2, Gstm6, Gsx2, Gvin-ps2, Gvin-ps5, Gvin5, H3f3a-ps2, Hephl1, Hes5, Hey2, Hmgb2, Hmgcs2, Hmgn5,
Ighg1, Igsf11, Inhbe, Kank1, Kcnk10, Kdm5d, Kncn, Kpna2-ps, Krt23, Krtap10-25, Lars2, Leap2, Lpar4, Sap25, Map7d2, Marcks, Mettl27, Mki67, Mro, Mxd4, Myo10, Myo9a, Myod1, Nadk2, Napepld,
Nkain4, Nnt, Notch1, Nr2e1, Nrarp, Nudt12, Obox4-ps27, Pagr1a, Patj, Pdcd4, Pdgfra, Pdk4, Pdzph1, Perm1, Pid1, Pkd1l1, Plpp3, Pnpla6, Pnrc1, Pnrc2, Pou5f2, Pramel39-ps, Pramel61, Pwwp3b, Rab13,
Rassf10, Rbl1, Rd3, Rfx5, Rhbdl3, Rhox4e, Ribc2, RP23-453P1.2, RP24-370L8.10, RP24-445L16.4, Rpl21-ps12, Rpl30-ps10, Rpl7a-ps7, Rps27a-ps2, Rps27rt, S100a4, Sash1, Serinc5, Sesn3, Slc30a10, Slc52a3, Slco1a1, Slxl1, Smim5, Sncaip,
Sprr2a1, Srsy, Stard4, Syt8, Tcaf2, Tex12, Tjp2, Tle1, Tmem45b, Tmem51, Tmt1a, Tob1, Tox3, Tpcn1, Tril, Trp53inp1, Ttc23, Ube2h, Uty, Vit, Vmn1r111, Vmn2r44, Ybx1-ps2, Zfp820, Zfp987

Down-regulated or lower (249):
Rps15a-ps3, Ccdc194, Mthfd1l, Gng11, Gm12097, Adrb1, Crlf1, Ankrd68, Xpot, Lbx1, Dusp5, Gm13464, Gm5071, Gm10359, Lkaaear1, Abca15, Zbtb7c, Gm8203, Foxq1, Cdkn2a, Antxrl, Got1, Lrrc26, Gm15454, Gm5851,
Syde1, Gm13231, Fgf21, Eda2r, Clic6, Gm12537, Rps6-ps4, Adamts14, Pkd1, Gm5884, Gm10080, Gm4784, Hba-a2, Popdc2, Gm14452, Nup62, Gm13331, Sparcl1, Chodl, Ankrd63, Ulbp1, Nbea, Zp2, Tdrd12, Shmt2,
Rps24-ps3, Ccnd1, Plk2, Cdkn1a, Cxcl14, Ntng1, Gm5763, Gm7887, Gdf15, Gm6736, Calb2, Gm7334, Prn, Gm9343, Gm6344, Zpld1, Fbl-ps2, H2bc1, Reln, Gm15725, Rpl31-ps16, Slc1a4, Mars1, BC089597, Cpne8,
Gm26992, Gm14869, Gm15666, Irs2, Slc5a1, Hs6st2, Rpl12, Ttc39b, Srm, Npw, Gm10257, Klf3, Mamdc2, Timp1, Pgam1-ps2, Tafa3, Klrb1c, Egr2, Gm6905, Gm6430, Gem, Gm15163, GM20503, Stk40, Cebpd,
Maff, Pax4, Abca14, Fkbp11, Cyp2c68, Gm14176, Hopx, Gm3373, B430305J03Rik, Esm1, Gm8783, Nab2, Dnaaf11, Klf10, Gm14165, Nlrc5, Ighg2c, Adamts9, Hmga1b, Cebpb, Smt3h2-ps4, Lrrc38, Antxr2, Plcl1, Pwwp4a,
Myadml2, Krt18, mt-Co2, Msantd5f3, Isl2, Gm11539, Klhl33, Vars1, Gm20521, H2bc22, Angpt2, Ubb-ps, Barx2, Lrrc37, Bmp7, Gm12671, Kif21b, Tmed2b, Tm4sf1, Ifitm3, Gfi1, Kdf1, Trim62, RP24-459A4.4, Eif1ad6,
Amd-ps3, Spink2, Gm3629, Gm15097, Cdkn2b, Gm9009, Gm20458, Gm8237, GM11237, Gm16238, Rbpj-ps3, Gm4986, Gm7289, Gm10241, Kansl2-ps, Cntn2, Gm21870, Eprs1, Or4f62, Esrrb, Cacna1i, Fgf18, Cntn4, Slco1a4, Hbb-y,
Anxa11, Rpl17-ps9, Phlda3, Plaur, Hspa9, Duxbl1, Clic4, Gm4613, Gm15801, Mup9, Tcf15, Pfkp, Dgkk, Adgrg6, Gm4750, Myl12a, Tlr4, Adm, Spp1, Sting1, Olfml3, M1ap, Gata6, Gm14267, Gm21748,
Gm6311, Mpc1-ps, Ccl2, Rpl30-ps9, Ntng2, Gm14042, Gm8038, GM21860, Arhgef2, Cebpa, Epyc, Prss12, Gm13437, Gm6902, Ankk1, Gm5611, Ofcc1, Plk5, Rspo3, Slc5a9, Gfap, Gm12669, Gm14138, Steap1, Cabp1,
Nts, Prmt2ip, Krtcap2, Gm15696, Nrp1, Gm12918, Rps27a-ps3, Gcnt4, Ccl11, Aen, Gm12112, Gm13167, Akain1, Dusp6, Igbp1b, Erdr1x, Mafa, Ces1d, Cd44, AC149090.1, F2rl1, Vgf, Trf, Nfil3

Study: GSE148564
